Organism: Homo sapiens
Source: CM4AI KOLF21J CRISPRi Gene Perturbation Atlas, Harmonizome

Up-regulated genes (247):
ABCA8, ABO, ABRA, ADAM29, ADH6, ALX4, AMMECR1, ANK3, APOL5, ARHGEF18, ASB4, ASMT, ASPA, ASTN1, ATOH8, ATP1A4, ATP8B1, ATP8B3, BATF2, BCO1, BPIFC, C15orf61, C19orf53, C1QTNF7, CASKIN2,
CCDC3, CCDC39, CD163, CD300A, CD53, CEBPA, CELA2A, CELA3B, CENPT, CFAP45, CFAP47, CHAF1A, CITED1, CLCNKA, CLEC1A, CLEC4D, CNOT11, COL17A1, COL20A1, COX20, COX6A2, CPHXL2, CPO, CRLF2, CRX,
CXCR6, CXorf58, CYGB, CYP3A7, CYP4F12, DAPK1, DCST1, DCX, DDC, DDOST, DKK2, DLK1, DNAH1, DNAH8, DOCK5, DSCAM, EBF4, EBI3, ECH1, ERC1, ERICH6B, EXOC6B, EXTL2, F2RL3, FAAP100,
FAM209A, FAM237B, GCLM, GHRH, GLI1, GLRX5, GMNC, GOLGA6L7, GPR137C, GPR149, GPR52, GPR61, GPRASP1, GPRIN2, GSTO1, H3-7, H4C12, HAPLN1, HECTD1, HHIPL1, HIC1, HLA-DMB, HLF, HMGCLL1, HTRA4,
IGFL3, IGIP, IL1B, IMPG1, INSC, INSIG1, IRF7, KLK4, KLK8, KRT80, KRTAP5-9, LCT, LMOD3, LOC122526780, LOC122539214, LOC124900192, LRRC38, LRRC4, LTBP2, MCCD1, MEIS1, MKNK1, MOB1A, MOSPD3, MOV10L1,
MPIG6B, MS4A12, MS4A15, MSMP, MSX1, MTAP, MYH14, MYORG, MZB1, NANP, NBPF8, NEURL3, NIM1K, NMUR2, NPIPB9, NR1D1, OOSP4A, OPTC, OR10A2, OR13A1, OR51A7, OR52W1, OR56B1, PCDHA13, PCDHA5,
PCDHAC2, PCDHB6, PCDHGA7, PCDHGA9, PDYN, PGA3, PIGZ, PIWIL3, PLA2G2A, PLA2G4D, PLAAT4, PLCZ1, PLPBP, PNLIPRP3, PODN, POF1B, POTEF, PRKRIP1, PRPF31, PSKH2, PTAFR, PTGFRN, PTPN22, PTPRC, RAD9B,
RAG2, RANBP9, RBSN, RFX7, RHCG, RLBP1, RNASE1, RORC, RPA4, RPL3, RPL36AL, SETSIP, SFTPD, SH3GL2, SHOX, SIDT1, SIGLEC7, SLC25A34, SLC30A2, SLC35G6, SLC5A7, SLC67A2, SLC6A2, SLC75A1, SLCO2B1,
SNPH, SOX18, SPAG6, SPAG8, SPATA31A1, SPDYC, SPEF1, SPP1, SQOR, SRP54, SYT15, TAF3, TFAP2B, TGM4, TJP2, TLR10, TMEM107, TMEM171, TMEM204, TMEM217, TMEM255B, TMIE, TMPRSS11A, TMPRSS13, TMPRSS4,
TMPRSS6, TNC, TNN, TPPP, TPSB2, TRAM1, TSPO2, UBQLN2, VILL, VN1R1, VPS51, WIPF1, XCL1, ZAR1, ZCCHC12, ZCCHC8, ZNF285, ZNF366, ZNF648, ZNF768, ZNF831, ZPBP

Silenced gene: KLHDC4
